# Arid1A Impairs Enhancer-Mediated Hct116 Rna-Seq GSE71511 2

Organism: Homo sapiens
Source: Enrichr library RNAseq Automatic GEO Signatures Human
Set type: genes differentially expressed between conditions of a GEO RNA-seq study

Up-regulated or higher (250):
TTLL7, CDCA7, PDCD4, WLS, SAMD13, CCT8, SLC7A2, SNTB2, CAP1, PBX1, GNAI1, CYP24A1, NUDT5, EID1, PRDX1, LONRF2, GSTO1, TNFRSF10D, MCM4, PDE4B, ZDHHC2, PRDX6, IDI1, TMEM97, CYBRD1,
ZIC2, DST, CD44, COX16, SESN3, HLA-DPA1, MDH1, LRRK1, FBXO42, RP5-850E9.3, COX15, PM20D2, PANK1, ADGRG6, PEBP1, PRKAA2, SAMD5, HNRNPH2, HAS3, AP1S3, TSPYL1, SOD1, NECTIN3, AXIN2, HOXA13,
SORD2P, SCG2, ZIC5, MTARC1, DHX9, ELOVL6, NR4A2, SKP2, CASP7, AHSA1, DIPK2A, PLS3, FAM117B, HSPA8, CTNNB1, LDHB, APOO, SMG1P6, TMEM50B, GNPDA1, PSMC2, AKAP12, KBTBD7, NR2F1, PSMA4,
DLD, CCNG2, CPSF3, PRDX3, ARL4C, PCNA, PSMD1, HMGN3, RPA1, ATP6V1C1, SLC25A12, HMGB1P5, HSPA8P8, FDFT1, KSR2, MRPL50, TIMM17A, BRI3BP, L3MBTL3, JCAD, KBTBD6, RIC8B, MTURN, RIDA, MSH6,
MCM3, NASP, TMEM131L, XPNPEP3, PAIP2, PEG10, SEMA3C, FZD4, DLAT, INSIG1, FABP5P7, ACACA, SNRPB2, VCP, MSH2, MBNL1, HSP90AB1, DPY19L1, ZMAT1, OXCT1, TENM3, PSMA2, PSMB1, DNAJA1, WNT16,
HMGB3, XRCC6, TGFBR3, KLHL24, HSPE1, CCNE2, COX7B, PSME2, RSRP1, GNPAT, SESTD1, TCEAL9, OAT, DYRK3, DENND11, SNX4, USP46, HMGCS1, BBS2, NDUFAB1, MCM6, NR2F2, SMIM30, FABP5, CTD-2192J16.17,
HMGCR, LPAR1, TANK, PNRC1, METTL3, CCT2, HSP90AB2P, EIF4E2, CBLL1, SAT1, CCDC117, PFDN5, NDUFB3, CCT4, UNC119B, CRYZ, CPOX, PRPS1, VSIG10, ENC1, CSTF3, DDX60L, HSPA1B, TENT5A, SLC16A10,
APAF1, ALDH1B1, RBM12, ATP6V1H, PRKACB, SF3B3, KCNC4, PIR, RSBN1L, RPS27L, ZFC3H1, TP53INP1, MSX1, DHCR24, RFC5, ATP5MC3, TCAF1, RFX5, LSM3, ETV1, VAMP3, CALM1, ASCC1, MTAP, INTS2,
CNTNAP2, ITPRID2, AHNAK2, MIPEP, LDHA, IGF1R, SNRPD3, HSPD1, PGRMC2, KANK2, SQLE, ABCC2, SESN1, IL13RA1, ST3GAL6, ZC3HAV1, ARID5B, BTRC, ACAT1, NDUFA1, MYH15, POLR2B, OAS3, SCD, RRM2B,
PIK3R4, THRB, UNG, TRMT10C, GCSH, HSPH1, NES, PARP1, LGR4, PCYOX1, CETN2, WASF3, ARHGAP29, HTR7, MAGEB2, RMND5A, HPS3, FAM217B, DENND5B, LPCAT1, HSP90AA1, PIK3C3, POP1, S100A4, HAT1

Down-regulated or lower (250):
ZMYM5, PROSER2, AJUBA, B3GALT5, KLF4, ARF6, GPSM2, BTG1, FUT1, SH3KBP1, ZBTB38, PDGFB, BORA, EHF, KLF2, SLC7A1, SLC6A20, LCN2, FYN, DDIT3, AMOTL2, ARAP2, CDC42EP3, SPX, SERPINB8,
SLC7A5, BMAL1, RUNX2, SNHG32, CDCP1, PYROXD1, PLSCR1, SGO1, MAP1B, PPP1R15A, RHOBTB3, USP1, AC027682.1, HIF1A, GCC1, INPP4B, DUSP5, FOSL2, SGMS1, SYTL3, TRIM8, IL20RB, SLC1A3, CTC-487M23.8, ADGRF1,
KLK10, GDF15, VEZT, CKAP2L, GTPBP2, TUBE1, GREB1L, LINC03040, EREG, COTL1, ITGA2, AAK1, ANKRD11, SLC30A10, PHC2, RAPH1, PTPDC1, GADD45A, LURAP1L, EIF5, GLIS3, UBE2H, SLC22A15, MICAL2, RUNX1,
KRT23, IQGAP3, PLK2, SNTB1, FGD6, EZR, PALM2AKAP2, STEAP1, ATXN1, SYNE2, UBE2C, FOSL1, FAM107B, MYO1E, TRIB3, HJURP, AHR, PLEKHG1, CCDC88A, KIF21B, WWC2, SLC35F6, CEBPB, PVR, KIF14,
SHROOM3, FGF19, ATG12, ESRP1, STC2, NR1D2, CLCN3, RGS3, KNSTRN, XBP1, ZNF33B, MKI67, NFIL3, ZFAND3, EEF1A1P12, RBCK1, MIDEAS, JUN, ERRFI1, RHOB, ARHGEF2, GDA, ARHGAP11A, LHFPL2, FOXQ1,
KIF20A, F3, GPCPD1, ROCK2, ZC3H6, ZSCAN12, CDC42BPA, TMEM200A, CCN2, KRT80, AARS1, KRTAP2-3, PRR11, KLF10, ARID1A, LRATD2, ATF3, AREG, BRD4, LIMA1, KLF5, KNL1, HKDC1, PMAIP1, ARRDC4,
DDIT4, SYNE3, LRAT, HBEGF, SKA1, MAP2, SEMA3A, MTND4P12, KIF18A, AXL, CSGALNACT2, ARRDC3, HMMR, UPP1, RP11-162P23.2, HOXA3, TUSC3, EGR3, CLIP4, GOT1, TMEM268, MAP1LC3B, NIBAN1, ITGA3, SKIL,
TES, VEGFA, IER3, ZBTB21, NFE2L1, HES1, XPOT, TSC22D3, SLFN5, INAVA, SLC9A1, HS3ST1, DAP, ANO1, KLK6, OR2A9P, GAS2L3, KLF6, GRB10, SERINC2, ZCCHC8, DUSP4, PHLDA1, QKI, KDM6B,
HOXB9, CCDC71L, FHL2, FOXD1, SLC7A11, EMP1, BDNF, TGFA, TNFRSF10B, ZBED2, IFRD1, ACSL5, SLC3A2, GFPT1, ERN1, PPFIBP1, GPT2, FNDC3B, CEP55, SIPA1L2, CCPG1, MAML2, ICA1, CDKN2B, CD55,
MAP6, PRICKLE1, NRIP1, SLC1A5, ZNF266, CCN1, LAMB3, TNFRSF12A, CDCA2, KLF3, MALT1, MAMDC2, MYO5A, ARHGAP42, CEBPG, KRT7, IRF2BP2, SYDE2, EPS8, WARS1, SGO2, SESN2, EGR1, RND3, PYGB

Study: GSE71511
